Bromperidol
Homo sapiens, Enrichr library LINCS L1000 Chem Pert Consensus Sigs

Set type: genes differentially expressed after treatment with a drug or compound
Resource: https://maayanlab.cloud/sigcom-lincs/#/Download

Up-regulated or higher (247):
A2M ABCA8 ADA ADGRG6 ADH1B ADIRF AKR1C3 AMIGO2 ANAPC5 ANXA4 AOC3 APMAP APPBP2 AREG ARHGAP12 ARHGAP29 ARL4C ASB13 ASPN ATF3 ATG3 ATP1A2 BIK BMI1 BOLA1
BPHL BST2 C7 CAV1 CAV2 CBFA2T3 CBR4 CCDC90B CCNL2 CD163 CD36 CD52 CD9 CD93 CDC123 CDK6 CEACAM6 CEP68 CHD1L CLEC2B CLEC3B CLNS1A COMMD3 COMP CPT1A
CRELD2 CRIP1 CRY1 CTSK CX3CR1 CYP1A1 CYP26B1 CYP4B1 DACH1 DARS2 DEFA5 DEGS1 DEPP1 DFFA DFFB DHRS7 DKK3 DNAAF2 DSTN EFHC1 EFHD1 EML3 EMP2 ENAH ERG
EXOSC10 F2R FABP4 FBXO21 FBXO28 FCER1G FEZ1 FHOD1 FRZB GCLC GEM GINS1 GNA15 GNG11 GPX2 GRB14 GTPBP4 GUCY1A1 HIKESHI HILPDA HMG20B HOPX IARS2 IGFBP2 IL27RA
INTS13 IPO13 ISOC1 ITGA4 ITGAV JAG1 JCHAIN KCTD12 KIAA0753 KIF5B KIT KLHDC2 KNOP1 KRT14 KRT20 LAMB1 LCMT2 LGALS3 LGMN LHFPL6 LYPD3 MAFB MGP MMD MMP19
MMP3 MMP9 MRE11 MREG MRPL19 MRTFB MSL1 MTPAP MYH11 MZB1 NARS2 NCAPD3 NDUFS2 NOL3 NOTCH3 NPY1R NR2C1 NRN1 NUDT4 NVL NXT1 OPN3 OXLD1 PAK1IP1 PCNA
PDSS1 PIR PLAAT3 PLIN2 PLN PMS1 PNN POGK POLG2 POLI POP5 PPOX PROS1 PRPSAP1 PRR7 PWP1 RAB13 RAB38 REG1A REG1B REG3A RGS20 RGS5 RHOB RIN2
RLN2 RMDN1 ROCK1 RPP38 RRS1 S100A7 S100A8 S100A9 SAMD4A SCAND1 SCGB1D2 SCGB2A2 SCUBE2 SDF2L1 SDHAF3 SERPINB5 SERPINF1 SERPING1 SLC12A2 SLC23A2 SLC35E2B SLC35F2 SLC39A6 SLC5A6 SORBS1
SPARCL1 SPINK2 SPON2 SQLE STAB1 SULF1 SVIL TACSTD2 TAGLN TBC1D9 TBX2 TFF1 TFRC THBD THBS3 TICAM1 TIMM8B TM4SF20 TOX3 TPSAB1 TPSB2 TRAPPC6A TRMT13 TRPV2 TUBA1A
TUBB2A TXNDC9 TYROBP TYRP1 UNC50 UPK1B VAMP5 VPS72 WAC WASHC5 WDR19 WFDC1 WSB1 XBP1 XCL1 YME1L1 ZBED5 ZFP36L2 ZIC1 ZNF232 ZNF395 ZW10

Down-regulated or lower (247):
ABHD5, ABL1, ACTB, ACVR1B, AFTPH, AK1, AK4, ALDH1A1, ALDH1A2, ALDH3A2, ANOS1, AOC1, APLP2, AQP5, ARHGAP26, ARHGAP44, ARHGEF3, ARL8B, ATP6V0E2, ATP6V1D, BAD, BANK1, BASP1, BBOX1, BEX1,
BEX3, BPIFA1, C1S, CA12, CANX, CCNG1, CD177, CD44, CDC20, CDC42EP3, CDH2, CDS1, CEBPA, CEMIP, CETN2, CFB, CH25H, CHI3L1, CLDN10, CLU, CNN2, CNOT4, COPZ1, COTL1, COX6B1,
CP, CPD, CPM, CREB3L1, CST1, CST4, CTNNB1, CUL4B, CXCL12, CYB561, DEFB1, DENND5A, DIO2, DLK1, DPYD, DUSP1, E2F2, EDN3, EIF1AY, EIF3I, EIF5A, ELOB, EMX2, ENPP2, FABP7,
FBLN5, FBN2, FBXL7, FGF13, FGF9, FMOD, FOLR1, FOXO4, FTH1, G3BP1, GABRP, GALNT12, GAS1, GAS6, GATM, GFPT2, GLB1L2, GNAS, GOLM1, GRIA2, GSTP1, HEG1, HERC5, HNRNPH1, HOMER2,
HP, IDO1, IFI27, IFITM3, IFRD2, IGF2BP3, IL6, ISG20, KDM5D, KLK11, KLK5, LBH, LOX, LRRC31, MAN2B1, MAPK1IP1L, MDK, MFAP5, MSLN, MSX1, MT1E, MUC5B, NCAM1, NEFM, NFASC,
NFATC3, NMU, NNT, NPC2, NR1D2, NRGN, NT5E, NUPR1, NUSAP1, OLFML3, P2RX5, P4HTM, PAEP, PALM, PARM1, PDLIM4, PDZK1IP1, PEG3, PELI2, PENK, PIGR, PITX1, PLD3, PLEKHB1, PLK2,
PLOD2, PLPP3, PLSCR1, PNMA2, PNMA8A, PODXL, POLR2I, POR, PRDX1, PRDX2, PRKCA, PTN, PTP4A1, PTTG1, PTX3, QPCT, RAB27A, RAB3B, RAC2, RASAL1, RASGRP1, RBBP5, RBP1, RCAN1, RFC2,
RGS4, RPS4Y1, RRM1, RTN3, RYBP, SAP18, SCG5, SCN3B, SEL1L3, SELENBP1, SERPINA5, SERPINB9, SERPINE2, SFRP1, SGCB, SH3GL3, SKP1, SLC12A8, SLC1A1, SLC1A3, SLC22A4, SLC22A5, SLC34A2, SLC39A14, SLC39A8,
SLC44A4, SLC47A1, SLC7A1, SLC7A11, SNX7, SOX17, SPINK5, SPINT2, SRGAP3, STC1, STK24, STOM, STX1A, STXBP2, SUB1, SYT17, TBL1X, TCTN2, TDRD7, TEX10, TF, TGM2, THY1, TIMM9, TLE4,
TLK2, TLN2, TMEM176A, TMEM176B, TMEM255A, TNFAIP2, TNFAIP8, TNFRSF10B, TNFSF10, TNIP1, TSPAN5, TUBB, TXNIP, TXNL4B, UBQLN2, UGCG, VCAN, WASL, WDTC1, WFDC2, ZBTB38, ZNF586
